Organism: Homo sapiens
Source: Enrichr library LINCS L1000 Chem Pert Consensus Sigs
Set type: genes differentially expressed after treatment with a drug or compound
Resource: https://maayanlab.cloud/sigcom-lincs/#/Download

Up-regulated or higher (247):
NRCAM, MYLK, KHDRBS3, LTF, KRT23, CNN3, RSRP1, IGFBP5, CST3, CLCA1, ADORA2B, LGALS9, RRS1, ZNF665, CRYAB, KRT19, ZNF587, GPR88, NBPF10, ABHD18, COL1A1, NPTX1, CD9, GLUL, CXCL14,
ATP8B1, CDHR1, BEST2, FURIN, PIK3R1, HAUS2, SPRR2B, AAMDC, RUFY3, FGFBP1, NOVA1, BRD4, WEE1, MELK, ENO2, ZNF721, NCAM1, PITX1, UBE2G2, COG5, ATP1A1, RPS4Y1, EN1, SLC27A3, ALCAM,
TNFRSF11B, ZDHHC6, JAG1, ZNF611, APLP2, HMGN1, LIMA1, FABP7, CABIN1, F13A1, ACTN4, CDC20, FADD, CXCL6, TLK2, TFF1, LYPD3, CDC25B, SMAD1, CDC42, DDX3Y, PKM, SMAGP, POLG, SUN2,
KRT6B, SFRP1, C3, HMGB2, WSB1, GSDMB, DNAJA3, CGA, JUP, CCNF, MT1E, KLHDC8A, KLK8, KRT7, SERPINA3, DNALI1, IFNAR2, GLIPR1, LGALS3, RNF167, RESF1, FBL, ZNF160, SOD2, QRSL1,
KDM5D, CALML5, TMEM50B, BAZ1A, KRT15, SPINK5, ABCB1, IGFBP4, IL18, TAGLN2, MAZ, MMP7, RPL10, CA2, FBXW12, AHCYL1, TGFBR2, INSM1, RACGAP1, TENT4A, S100A2, UBE2S, RBP1, ADD3, TFPI2,
NRN1, CLU, KRAS, MCL1, NPIPB3, LCN2, ASCL1, PRR11, KRT5, RUNX3, TPM4, VTCN1, CPM, C1R, S100A14, ZNF91, EHF, NOTCH2NLA, KRT14, GLDC, CNR1, DLD, CLNS1A, CHPT1, KRT6A,
CDK6, MAOB, NDRG2, SCGB2A2, FAM3C, RHOBTB3, JUND, CYP2A6, GPSM2, NMU, TMEM45A, THAP12, TXNIP, PAK1, SMURF2, TFF3, GATM, F2R, F12, XAF1, PTPRN2, ARMCX2, S100A7, TOX3, FCGBP,
CP, ADAMTS1, PSAP, NARS2, SELENOP, CXCL8, RELN, MMP3, SPRR1B, HSPA8, MMP9, EGR3, TNC, DSP, DIP2A, ZG16, FAR2, CIAO3, PCSK1, FSCN1, SRSF10, EPHB2, TRIM22, NOTCH2, TACSTD2,
PTX3, MED1, CRK, CAPN2, TYMS, TOMM70, SPARCL1, PI3, FYB1, HMGA1, CRYBG1, EIF1AY, TOB2, TPBG, NAA15, SCAF11, F3, CXCL1, CLCA4, IL17RA, GABRP, LIF, IKBKE, NETO2, VPS28,
RBM38, MYBL1, SFPQ, GTF2H3, CA12, RARRES1, TNFSF14, IKZF1, CADM1, ZNF44, GALNT6, WFDC2, CEACAM5, IER2, PROM1, APMAP, PFKL, BCR, SPRR1A, RSBN1, CEMIP2, SLC26A3

Down-regulated or lower (245):
KDR, CD36, RHOQ, DNAJC12, COL4A3, SFTPA2, DMXL2, PLK2, ABCG2, RHOH, COL10A1, CBR3, COL5A2, IFI6, SYNGR3, LYPD1, TESC, CHAC1, TMEM258, MCOLN1, ASB9, SSR4, ARMCX5, NELL2, NOP10,
BMP4, DYNLRB1, CNOT4, CYP4B1, EIF2S3, ELOB, TNS3, SCD, ANAPC13, NEFM, SNX10, SEC61B, CAPN6, AQP9, SPRY2, LRRC15, GADD45A, MTA1, CDKN1A, ZC3H13, ADGRG2, NPDC1, PSMD10, GYG2, AHNAK2,
DMAC2L, CCDC28A, NEFH, CDH5, GPX2, LIMCH1, PALM, UQCRQ, HDDC2, RETREG2, MAP4K4, RGS5, NAP1L3, ZNF423, HTR2B, SPRED2, SFTPB, DLX2, DHRS7B, EMC7, PLXNC1, PNMA2, MAP1LC3B, ABHD4, MEIS1,
OPN3, PIR, FLT1, RAB32, EDEM1, FNBP1, COPS2, HSPA1A, FGG, COX7B, SPRY1, ADGRG6, OLR1, MED14, SUPV3L1, AKR1C1, MSLN, IFI27, LARP1, DNAJB4, EPB41L3, SLPI, ZFP36L1, CHST11, RAB15,
AKR1C3, STEAP1, NACC2, AVEN, UPP1, NUTF2, GNAS, ARG2, DYSF, MORC4, KDM6A, WIF1, NPTX2, ARPP19, TLR4, NQO2, MECOM, TNNC1, TNS1, SLC2A5, GPATCH8, ALG5, BCAT1, SLC39A4, CTSH,
TMEM47, HMOX1, F5, CADPS2, LY96, SPOUT1, FEZ2, GNG10, PRPS1, PDGFD, CCN3, GLA, TGM2, AP3S1, SPP1, ATF3, ACOT13, KYNU, SERPINA1, CHST1, PGD, DAAM2, CNDP2, UCHL1, ADGRF5,
ASPN, QPCT, CHP1, COL21A1, PHC1, FZD10, COL5A1, DYNC2H1, AKAP7, ASNS, CYP1B1, SNRNP25, COMP, ACP5, ZNF106, STUB1, SLC47A1, UQCR11, ISG15, GM2A, THBD, NDUFB1, PLN, MAFB, SFTPD,
BABAM2, MFAP2, LEF1, FGF13, PLSCR3, ACOT7, MRPS16, GCHFR, ISCU, CD93, IER5, PLEKHA5, FZD5, TNNT1, POU2AF1, ATP5MF, HLA-DQA1, EPHA3, SLC31A2, GOLGA8H, SERPINI1, EDN1, EDNRA, FTH1, S100P,
RRAS, ADCY1, STXBP2, RPS27L, RAB21, DDAH1, BAG3, SLC7A7, ATIC, TDO2, MRPL57, TSPAN8, PIGB, CTSE, SMC1A, ITGAE, TIE1, LDB2, CTBS, P2RX5, VCAN, COX7A2, GTF3A, NTAN1, TBC1D31,
HERC2, PNOC, DENND1A, ATOX1, ICAM2, CD200, ATP6V1D, COL11A1, TSPAN7, ITGAM, INPP5F, TSC22D3, CD38, ALOX5, NEU1, EGFL6, RAB29, BGN, ATG3, C5AR1

Gene set: Zimelidine
